GSE202434,GSE202438 4 V 5 TALAZOPARIB HUMAN
Homo sapiens, Enrichr library RummaGEO DrugPerturbations 2025

Study: GSE202434, GSE202438
Set type: genes differentially expressed after treatment with a drug or compound
Resource: https://rummageo.com/

Up-regulated or higher (1317):
AASS, ABCA1, ABCA3, ABCC4, ABCD1, ABCG2, ABHD14A, ABHD14B, ABHD18, ABHD6, ABI2, ABI3BP, ACAA2, ACCS, ACIN1, ACP3, ACP6, ACSL4, ACSL5, ACTR3B, ACTR8, ACVR2B, ADAM11, ADAMTS12, ADAMTSL4,
ADCY1, ADCY8, ADCYAP1R1, ADD1, ADGRA3, ADGRE2, ADGRL2, AFAP1, AFMID, AGAP3, AHCYL2, AIRIM, AK4, AKAP1, AKT3, ALDH5A1, ALDH6A1, ALG11, ALS2, ALX4, AMER1, AMHR2, AMMECR1, AMN1, ANAPC1,
ANGEL1, ANGEL2, ANGPT4, ANK3, ANKMY1, ANKRD1, ANKRD11, ANKRD13B, ANKRD27, ANKRD34C, ANKRD44, ANPEP, ANTXR1, ANXA10, AP1S2, APBB1, APCDD1L, APEX1, APOC1, APOE, APP, APPL1, APPL2, ARHGAP18, ARHGAP26,
ARHGAP42, ARHGAP6, ARHGEF25, ARHGEF40, ARHGEF9, ARID4A, ARIH2, ARL10, ARMC9, ARPIN-AP3S2, ARRB1, ARRDC3, ASIC1, ASPH, ASPHD1, ASPNAT, ASTN2, ATF7IP2, ATG14, ATP11C, ATP1A3, ATP2B4, ATP6V0A2, ATP7B, ATP8B2,
ATP9A, ATRN, ATRNL1, ATXN1L, AVL9, AXL, B3GALNT1, B4GALNT3, B4GALT5, BACE1, BATF, BAZ1A, BBS2, BCKDHA, BCKDHB, BCL2L2, BCL3, BCL9, BCORL1, BECN1, BEND5, BET1, BET1L, BHLHE40, BICD1,
BMERB1, BMP7, BNIP3L, BRD3, C14orf132, C19orf44, C1GALT1C1, C1QTNF1, C3orf80, C4A, C6orf141, C9orf72, CA12, CA9, CABLES1, CACNA2D1, CACNG6, CALB2, CAMK1D, CARMIL2, CARMIL3, CARS1, CASD1, CASK, CASP2,
CCDC102B, CCDC136, CCDC66, CCDC69, CCDC88C, CCDC92, CCDC9B, CCL2, CCN3, CCNB1IP1, CCNG1, CCNJ, CCNL1, CCPG1, CD22, CD55, CD99L2, CDC14A, CDCA2, CDHR4, CDK20, CDKN2A, CDKN2B, CDON, CDS2,
CEP19, CERS1, CES2, CFAP91, CFI, CFLAR, CGGBP1, CHD1L, CHI3L1, CHKA, CHN1, CHPT1, CIBAR1, CIITA, CIPC, CISH, CKLF, CLASRP, CLCN5, CLCN6, CLDN2, CLEC1B, CLMP, CMC4, CMKLR1,
CMTM4, CNIH3, CNKSR3, CNNM1, CNOT8, CNTLN, CNTN6, CNTNAP3, CNTRL, COA1, COA7, COCH, COG7, COL13A1, COL14A1, COL15A1, COL1A2, COL27A1, COL3A1, COL4A5, COL5A3, COL6A1, COL6A3, COLEC10, COLEC11,
COMMD10, COPS2, COPS3, COQ8A, COX7B, CPA1, CPE, CPSF2, CRACD, CRACR2A, CRAT, CREB5, CREBZF, CRLS1, CRNKL1, CRTAC1, CSF1, CSGALNACT1, CSMD3, CSPP1, CST4, CTHRC1, CTR9, CTRL, CUL1,
CUL4B, CYB5A, CYP2U1, DACT2, DBH, DBX2, DCAF1, DCAF5, DCBLD2, DCP1A, DCTN5, DDHD2, DDN, DDX1, DDX17, DDX27, DDX43, DDX5, DENND4B, DENND5A, DGKD, DGKE, DGLUCY, DHRS4L2, DHRSX,
DHX29, DHX40, DIAPH2, DIO2, DIRAS3, DIXDC1, DMBT1, DMTF1, DNAAF2, DNAAF4, DNAJA3, DNAJC2, DNAJC22, DNAJC6, DNALI1, DNMBP, DNMT3A, DOCK11, DOK4, DPY19L1, DPYD, DPYSL3, DRC4, DTD2, DUSP6,
DYNC2I1, DYRK1A, DZIP1, E2F5, EDEM1, EEIG2, EFNA5, EIF2S3, EIF3M, EIF4A2, ELOVL6, ELP2, ELP6, EMP3, ENC1, ENTPD4, ENTR1, EPB41L2, EPC2, EPHA7, EPHB6, EPS8, ERCC8, ERRFI1, ERV3-1,
ESYT2, ETF1, ETV1, ETV5, EVA1C, EVC, EXOSC2, EXTL2, EZH2, F2R, F2RL1, F2RL3, FAM117B, FAM133A, FAM161A, FAM193A, FAM199X, FAM216A, FAM229A, FAM43B, FAM81A, FAM9B, FANCB, FAR2, FASTKD2,
FBF1, FBXL16, FBXL20, FBXO17, FBXO32, FBXO38, FBXO41, FCGRT, FERMT2, FGF13, FGFR1, FGFRL1, FKBP10, FLNC, FMC1-LUC7L2, FMNL2, FMNL3, FNBP1, FNBP4, FOXP1, FOXRED1, FTO, FUT4, FYCO1, FZD9,
GABPB2, GABRA2, GALC, GALK2, GALNT10, GALNT11, GALNT18, GASK1B, GBA2, GCC2, GCFC2, GCNT1, GEMIN5, GEMIN8, GFI1, GFM2, GFOD2, GFPT2, GGA2, GGT5, GIGYF1, GINS3, GJA1, GLCE, GLMN,
GLT8D1, GMNN, GNAL, GNE, GNG11, GNG4, GNL2, GNL3, GOLGA7B, GOLGA8S, GOLM1, GON4L, GPATCH4, GPC6, GPCPD1, GPD1L, GPR15, GPR27, GPT2, GRAMD1B, GRAP2, GRB10, GRIN2A, GRPEL1, GSE1,
GSPT2, GSTK1, GSTM1, GSTO2, GUCY1A2, GXYLT2, GYG2, H6PD, HACD1, HAUS6, HDAC4, HDAC8, HDX, HEATR3, HEATR5A, HEATR6, HEG1, HIPK2, HIVEP2, HLA-DRA, HLA-DRB1, HLA-DRB5, HLTF, HNMT, HOMER2,
HOOK2, HOXA3, HOXB3, HOXB6, HOXB9, HPCAL1, HPDL, HPS3, HS2ST1, HS6ST3, HSD17B4, HSDL2, HTR7, HTRA1, HTRA3, HYAL3, HYDIN, IBTK, ICAM1, IDH2, IFFO2, IFITM1, IFITM2, IFNGR2, IFTAP,
IGDCC4, IGF2, IGFBP1, IGFBP5, IGSF9B, IL13RA1, IL17D, ILF3, IMMT, IMPACT, IMPDH2, ING5, INSM1, INSR, IP6K2, IPO7, IQSEC1, IRAK2, IRAK3, IRGQ, IRX5, ITGA2, ITGBL1, ITPR1, JADE1,
JADE3, JCAD, JMY, JRKL, KCNG1, KCNH2, KCNN4, KCNT2, KCTD15, KCTD3, KCTD6, KDM3A, KDM4C, KDM5C, KDM6A, KHDRBS3, KIAA0586, KIAA1549, KIF16B, KIF5A, KIF5C, KIRREL1, KLF9, KLHDC10, KLHL12,
KLHL18, KLHL23, KLHL24, KLHL3, KLHL4, KPNA6, KRI1, L1CAM, LACTB, LAIR1, LAIR2, LAMA4, LAMB1, LANCL1, LAPTM5, LARGE1, LARP1, LARS1, LARS2, LAS1L, LCN1, LETM1, LETMD1, LGALS12, LGALS3,
LIF, LIFR, LIMCH1, LIPG, LIX1, LIX1L, LLGL1, LMBR1, LOC102724560, LONP2, LONRF1, LONRF3, LOX, LOXL2, LPIN2, LRFN1, LRIG1, LRP12, LRP8, LRRC34, LRRC37A2, LRRC61, LRRCC1, LRRN1, LRTM2,
LSM11, LTBP1, LUC7L3, LUM, LXN, LY6G5B, LYPD6, LYPD6B, LZTFL1, MACIR, MACROD1, MAGI1, MAML3, MAMLD1, MAP3K5, MAP4, MAP7D2, MAP7D3, MAPKAPK5, MAPT, MAVS, MBLAC2, MBTPS2, MCL1, MCM3AP,
MCM6, MCM8, MCOLN2, MED29, MEF2A, MEGF8, MEIS1, METTL17, METTL22, METTL3, MEX3A, MFF, MFSD2A, MGAT5, MGRN1, MICU3, MILR1, MIMS2, MINDY4, MIPEP, MITF, MLC1, MLH3, MLLT10, MLLT3,
MLLT6, MMD, MMP11, MNT, MOAP1, MOGAT3, MORC4, MPHOSPH8, MPV17L, MPZ, MRC2, MRFAP1L1, MRGPRF, MRI1, MRPL16, MRPL35, MRPS5, MSI2, MSL3, MSRB3, MT1A, MTMR10, MTMR9, MTSS2, MTURN,
MTX3, MXI1, MXRA5, MYADM, MYC, MYCBP2, MYLK4, MYOM3, MYRF, NAA80, NAE1, NALF2, NAP1L4, NARS1, NASP, NAV1, NBPF26, NCALD, NCOA1, NDUFAF2, NDUFAF5, NEK4, NEK6, NEK9, NES,
NETO2, NEU4, NFATC1, NFATC2, NHS, NIPSNAP2, NKAP, NME5, NOL4L, NOL8, NOLC1, NOM1, NOMO1, NOP14, NOP56, NOTCH2, NOTCH2NLR, NOVA1, NOX3, NPAS2, NPEPL1, NPIPA9, NPRL2, NR5A2, NREP,
NRP1, NRP2, NSD2, NSMAF, NT5DC2, NUDT11, NUDT13, NUMB, NUMBL, NUP210, NUP98, OAF, ODF2, OOEP, OPN3, ORC6, OSBPL1A, OSBPL5, OSBPL6, OSMR, OXSR1, P3H1, P3H2, PABIR2, PACRGL,
PACSIN2, PAEP, PALB2, PALD1, PALM2AKAP2, PALS2, PAPPA, PAQR5, PARN, PARP3, PARP4, PCCA, PCDH7, PCDHB11, PCDHGA5, PCED1A, PCED1B, PCGF3, PCK1, PCMTD2, PCP2, PCYOX1L, PDE12, PDE1A, PDE3B,
PDE4A, PDE4B, PDE4D, PDE7B, PDGFRA, PDHB, PDLIM5, PDPK1, PECAM1, PET117, PFKFB4, PGK1, PHAF1, PHC2, PHF10, PHF21A, PHF6, PHF7, PHF8, PHKA1, PHLPP2, PHYH, PIAS2, PIAS3, PIGN,
PIM2, PIP4K2A, PIP5K1A, PITPNA, PKDCC, PLAUR, PLCB4, PLCG1, PLD3, PLEKHA4, PLOD2, PLPP6, PM20D1, PNKD, PNMA1, PNMA2, PNN, PNPLA3, PNPT1, PODXL, PODXL2, POGZ, POLI, POLR1A, POLR1B,
POLR3D, POLR3F, PPAN-P2RY11, PPARGC1B, PPM1L, PPP1R14A, PPP1R9B, PPP4R2, PRCD, PRG2, PRICKLE1, PRICKLE2, PRKCA, PRKX, PRMT6, PRNP, PROS1, PRPF38B, PRPF39, PRPS2, PRR3, PRRG1, PRSS2, PRSS21, PRSS58,
PRTFDC1, PRTG, PRUNE2, PSD3, PSIP1, PSPH, PTCD2, PTCD3, PTGER2, PTGIS, PTGR2, PTGR3, PTGS2, PTPRA, PTPRE, PTPRG, PTPRH, PTPRJ, PTPRM, PTPRN2, PTRH2, PUM2, PUM3, PUS7, PVR,
PXK, PYGL, QRICH1, QSOX2, RAB13, RAB24, RAB27A, RAB27B, RABGGTB, RAD54L2, RALA, RAP2A, RAPGEF2, RAPGEFL1, RAPH1, RASD2, RASGRF2, RASGRP3, RASSF2, RASSF3, RBBP8, RBFA, RBL2, RBM20, RBM3,
RBM39, RBM43, RBM5, RBM6, RBMS3, RBPJ, RBPMS2, RCAN1, RCBTB1, RCOR2, RDH10, RDH13, RDH14, RECK, REPS2, RERG, REXO2, RFLNA, RFLNB, RGS1, RGS16, RGS17, RGS2, RGS4, RHAG,
RHOBTB1, RIC1, RIC8A, RINL, RMC1, RMND5A, RNASEH1, RNASEH2B, RND3, RNF103, RNF125, RNF144A, RNF157, RNF24, RNMT, RORA, RORB, RPGR, RPGRIP1L, RPIA, RPL22L1, RPL9, RPP14, RPS6KA3, RPS6KA6,
RPS6KB1, RPTOR, RPUSD4, RRAGB, RRN3, RRP1B, RSAD1, RSL24D1, RSPRY1, RTN1, RUMY1, RUMY2, RUNX1, RUNX2, RWDD2B, S100A4, S100PBP, S1PR3, SAMTOR, SAP30, SARDH, SATB2, SCAMP5, SCG2, SCLY,
SCMH1, SCN10A, SCN5A, SDC2, SEC14L1, SEC22C, SEC23A, SECISBP2, SECISBP2L, SEMA3B, SEMA3E, SEMA3G, SEMA4C, SEPSECS, SERPINA1, SERPINA3, SERPINA5, SERPINA6, SERPINB9, SERPINE1, SERPINF1, SETD3, SETD4, SETD6, SETDB1,
SEZ6L2, SFMBT2, SFRP5, SGK1, SH2B1, SH2B3, SH2D1B, SH3BP2, SH3KBP1, SH3RF3, SHC3, SHQ1, SIN3B, SIPA1L1, SIPA1L3, SIRT3, SKAP2, SLC12A8, SLC16A1, SLC16A6, SLC17A9, SLC19A2, SLC1A1, SLC1A7, SLC20A1,
SLC23A1, SLC25A2, SLC25A20, SLC25A36, SLC25A37, SLC25A43, SLC2A10, SLC2A13, SLC2A3, SLC30A1, SLC38A5, SLC39A14, SLC39A6, SLC43A1, SLC43A3, SLC46A2, SLC4A2, SLC4A4, SLC4A7, SLC6A6, SLC7A2, SLC7A6, SLC9A7, SLC9A8, SLC9B2,
SLMAP, SLU7, SMAD3, SMARCC1, SMARCD3, SMC6, SMIM3, SMYD3, SNAI1, SNAP25, SNAPC1, SNX27, SNX30, SNX5, SOBP, SOCS3, SOCS6, SOHLH1, SORCS2, SOX9, SPARC, SPATA13, SPATA16, SPEF2, SPIN2B,
SPIN3, SPNS1, SPOCD1, SPOCK1, SPRED1, SPRY1, SPRY2, SPRY4, SPTLC2, SRGN, SRPX, SRSF5, SSTR1, ST3GAL5, ST6GAL1, STC1, STIM1, STK25, STK26, STK33, STK4, STMN3, STOM, STX1A, STXBP5,
SUCLG2, SUCNR1, SULF2, SULT1C4, SUMF1, SUPT16H, SUPT5H, SUSD1, SVIL, SYBU, SYNPO, SYPL2, SYT12, SYTL2, SYTL5, TAF1D, TAF4B, TAMM41, TANC1, TANGO6, TANK, TARS2, TARS3, TASOR, TASP1,
TBC1D14, TBC1D20, TBC1D3B, TBC1D4, TBCEL, TBKBP1, TBL1X, TCAF2, TCEANC2, TCF12, TCFL5, TDP1, TELO2, TENM2, TERF2, TFDP2, TFPI, TGFB2, TGFB3, TGFBR2, TGM2, THAP4, THOC3, THOC7, THRA,
THSD7A, TIGD1, TIMM44, TIMM9, TK2, TLR4, TMED8, TMEM100, TMEM161B, TMEM231, TMEM248, TMEM44, TMEM67, TMF1, TMT1B, TMX4, TNFRSF10B, TNFRSF11B, TNFRSF1B, TNFSF4, TNIK, TNNC1, TNRC6C, TNS2, TNXB,
TOGARAM1, TOX3, TPM2, TRABD2A, TRAK1, TRAK2, TRAPPC6A, TRAPPC6B, TRIB2, TRIM14, TRIM23, TRIM52, TRIM65, TRIM71, TRIT1, TRMT11, TRMT5, TRNP1, TRNT1, TRPS1, TSC22D1, TSEN2, TSHZ1, TSHZ3, TSNARE1,
TSPAN3, TSPAN8, TSPYL2, TSPYL4, TTC13, TTC14, TTC3, TTC5, TTC7B, TTC8, TTF2, TTL, TUBA1A, TXLNG, TXNIP, TYW1, UACA, UAP1, UBA3, UBAP2, UBE2G2, UBE3C, UBFD1, UBP1, UBTF,
UGGT1, UGGT2, UIMC1, UPF3B, UQCC5, UROS, USP25, USP36, USP4, USP48, UST, UTP14A, UXS1, VAMP5, VASH1, VCAM1, VCL, VHL, VIM, VIPR1, VKORC1L1, VMA21, VMP1, VPS35L, VPS41,
VPS45, VWDE, WAC, WASF1, WASF3, WASHC2A, WDCP, WDR12, WDR19, WDR3, WDR35, WDR48, WDR55, WDR59, WDR82, WIPF1, WLS, WRN, WWOX, XPC, XRCC1, XRCC2, XRN2, XYLB, YAE1,
ZBTB18, ZBTB26, ZBTB34, ZBTB46, ZC3H8, ZC4H2, ZCCHC24, ZDHHC2, ZIC2, ZKSCAN7, ZMIZ1, ZMYM3, ZNF100, ZNF146, ZNF175, ZNF195, ZNF22, ZNF227, ZNF23, ZNF233, ZNF236, ZNF239, ZNF25, ZNF260, ZNF280C,
ZNF280D, ZNF283, ZNF302, ZNF331, ZNF343, ZNF383, ZNF385D, ZNF391, ZNF395, ZNF41, ZNF469, ZNF512, ZNF529, ZNF541, ZNF546, ZNF550, ZNF557, ZNF566, ZNF569, ZNF570, ZNF585A, ZNF589, ZNF609, ZNF691, ZNF697,
ZNF711, ZNF714, ZNF717, ZNF75D, ZNF783, ZNF792, ZNF829, ZNF839, ZNF852, ZNF862, ZNF875, ZNF92, ZNG1A, ZP4, ZRANB3, ZSCAN2, ZSCAN21

Down-regulated or lower (648):
TGFA RAB1B FLII OPTN CRISPLD1 XDH ACTL6A DAGLB ADGRF1 MAPRE1 SLC6A11 HKDC1 COX4I2 PLS3 ID4 BEX4 GLRB CD9 ZNF268 EXOC6B CASP1 GLTP EGFLAM CSRP1 B4GALT4
TPRG1L ANXA8L1 NOXO1 MBOAT7 TBC1D30 MVK PRIM2 COPB2 DLG1 COMMD9 SPECC1 FUCA1 GGCX TUBGCP4 INA CEACAM5 NSUN2 E2F8 MYO10 CLU COL4A1 MAP3K11 AP3S1 HOXD9 RBM23
HOXD1 CTNND2 SPINT1 CYFIP1 ITPRIPL1 CLDN8 HOXD4 JUN RETSAT CABYR CORO2A LPXN DIO3 PALLD RPUSD3 OVOL1 SOX4 TRIM44 SCAMP4 PCYT1A AJUBA VANGL2 STON2 MAOA GPR19
DENND2B DHRS3 ZNF518B ADI1 TCF19 AMOTL1 TRIM28 RTN4RL1 PSD4 KLK9 UCHL1 PRR15 HSPA5 RUNX3 DGKA SEZ6 PITHD1 PTHLH SMIM13 MAGEA10 LYN MARK1 ZNF324B PDLIM1 WNT7B
CHMP2A SORBS2 CALML5 PRKRA KIFC1 TPD52L1 KLC3 PIK3CB DHDDS NCOA4 SPAG1 TMEM50B CT45A10 RAB3D CNPY3 MAGED4 ARHGDIB AFAP1L2 ALDH3A1 PSMD1 CD86 ABCF1 GPN1 CARD11 TRPM4
CKAP4 DAPP1 SORD RAP1GAP STT3A SLC9A1 C6orf132 F11R PHGDH KLF5 CAPN1 IPO9 NAP1L5 TLX1 CMAS PRPF38B PRXL2A SEMA4B VEGFC TWIST1 CDC42 BCAT1 COPB1 MEAK7 EIF4G1
GOLGA2 CAMKK1 NHLRC1 RAP2B ITGB4 ATP2A3 FUT3 GRID1 JUP CHD3 BLCAP TWIST2 TMEM14A CELF2 SEC14L3 GLUL GCLC FBXO3 PRKCZ FRMD6 ILRUN PXDN TFDP1 UBC PTK2
CCNC WNT3A NLGN4X EMP1 MSN ATP2A2 TMEM41A MICALL1 CD47 ZFP64 MPRIP SLC45A4 PITRM1 RAB10 MTSS1 RGS9BP DSPP TUBB SLC7A5 EPS8L2 GNA13 MLH1 CHST3 ENPP5 ANKLE2
ZNF324 NAGA KNSTRN ZDHHC12 EZR PELI3 CHORDC1 GYG1 TJP2 PLIN4 GPRC5A TRDN PCDHB16 TRIM16 MOCS1 RNF182 F3 KDM1A POU4F1 FOXM1 MTOR MAPK3 PLAT TNK1 MAB21L1
KIAA0040 CXCL16 CRB3 MINK1 UBE4B CYP4F11 PSMD2 COBLL1 HYOU1 PATJ YIPF4 ZFP57 HS3ST3A1 TACSTD2 VSIG10 MX1 CAV1 BUB1B-PAK6 KIF13A CAV2 ARHGEF19 PTGFRN CHRAC1 TMEM154 TMEM14C
SNAI2 HIF1AN GLYAT DIAPH1 RIPK4 AQP3 DUOXA1 SLC12A6 CTTN STAC VARS1 DNAJB11 AP2A2 BRI3BP BTBD6 CAPN2 ANXA3 TMEM71 AGFG2 HOXC12 PDIA3 DPF2 PPM1E SHPK HEXIM1
C1orf210 SGPL1 CNOT12 PPP2R2C MALL CD59 PLEKHA2 PLSCR3 PDPN PHF1 RNF19B UFD1 ARHGAP32 NHERF1 RIPK1 PLK2 PKN1 TPP2 SOX13 SLC47A1 LAMC2 ZBTB9 DLK2 NRIP3 ITGA3
MYEOV SLC22A3 MAP7 CEP104 MDM2 HOXD11 PKP2 TRIM26 HSPH1 NXPE3 COL5A2 DDX6 CTSV SH3D19 C19orf81 POU3F3 TSKU NLRP2B LRRC8C OVOL2 FASN PRKD2 TRAM1L1 FOXG1 ZNF446
PORCN BTBD10 SERPINB13 MAPK13 IFT70A SEMA4A FAM50B RNF149 RASSF3 TRIM69 PPP4R1 EGFL7 FAM178B PRAME SLC7A1 RXRA LSR AFDN TMPRSS11E ZDHHC5 KREMEN1 RGL2 TOM1L2 GRIN2D PRPSAP2
GTF3C2 TGFBI SCAND3 GPR4 BAG3 CDX2 CA8 OAS2 HOXC11 PLD2 GATA3 ETNK2 CCNE1 SSH3 PYGB REPS1 ITM2B FMN2 AGR2 KIN UPK1B HOXB13 CD82 CRLF1 HLA-E
LUC7L2 ALDH1A1 SEC24D C19orf33 FLOT1 GPR153 OSTF1 KCNK1 ERVMER34-1 BCL2L1 CLDN4 PRRC2A KYNU PPP1R13L NOC4L DOCK10 NID1 PTH2R HAND1 ACSL3 ITGA6 EDNRA RANBP9 NECTIN1 EBF3
DENND2D HACD2 PPARD OAS1 KRT19 SLC2A8 STK17B LAYN IFI44 CABLES2 PTPN3 LMNA EPCAM TEAD3 PTGES ALOX15 MMP1 B3GNT5 TUBA4A CPA4 URI1 TUBGCP3 SLC44A2 COL17A1 CTNS
MYO1D DDX53 TCHP LY6D BCL11B MCUR1 ZBTB22 KIF3C MAGEA4 RAB1A DVL3 B4GALNT1 SMARCC2 TSPAN13 RPS6KA1 CLDN11 SACK1G WSB2 DKK1 AGPS CDC16 ELF3 BAG2 HOXD3 TSPYL5
CYTH3 PLEKHF1 KHSRP NYNRIN NCAPD2 PERP CUL4A AKR1C3 PER1 INHBB NIPAL3 DERL1 AMOTL2 FZR1 FSTL1 FAAH2 ANO1 ANKRD22 DTX4 GTF2H4 RHOBTB3 EHD2 MAPRE3 HSPA1B KPNA2
MXD1 PLEKHA6 PCDHGB4 EPHB3 SUDS3 PANX2 PIAS4 TMEM102 MCM10 SKIC2 INTS4 TRAF6 DDR1 ZNF584 TUFT1 GARIN5A OSGIN1 CTSH AACS FSCN1 HSPA1A CYRIB MYO1B H2BC4 HCAR1
APLP2 DDX54 POU3F4 FGFBP1 CD44 ANXA7 CCND1 GDI2 MYH13 GABRQ H3C7 PCDHA12 AURKB PAFAH1B1 DPP3 LRATD1 SPESP1 SESTD1 PPP1CB PLEKHA3 ZNF544 KDM2B PDHX BCAT2 KCMF1
VGLL1 HERC6 MROH5 MARVELD2 UBL3 ZBTB4 RBMS2 ALDH3A2 MBOAT1 ID1 TBC1D2 BLOC1S2 THBS1 MYO1E SDC1 CAPRIN1 FOXP4 FLT4 ETS1 GRK5 CPTP LGALS9C PHACTR2 PLEKHG5 CAMK2N1
LRIG3 CTNND1 TIMP3 ZNF385A KIF1C EDARADD NRN1 PLAGL1 CLSTN1 CDK2AP1 MYO6 COPA HOXC10 LRRC1 OAS3 KLK8 MYH10 FLRT2 LAMB3 PLEKHA7 MAGEA11 BCL7A PTGES2 NECTIN4 GJB4
TSPAN15 SPATA18 NLRP2 SLC2A1 CHST11 SLC48A1 XG DAB2 LPAR2 RNASE7 HOXD10 LYPD8 NHSL3 ICMT RALB CTAGE8 TDRP TFAP2A MX2 P2RY2 CORO1C GNB1 HMGA2 SH3BGRL2 MAGEA12
GDF11 SDR42E1 CAMSAP3 HCAR3 SLITRK5 KIF1A CLCA2 MICAL2 NRBP1 KLF7 GTF3A LPAR1 APBA2 MAP3K6 CLEC2L TSPAN14 CPA2 LAD1 ZNF274 IL20RB KRT9 SART3 CDA CT83 ABRACL
LDOC1 FBLIM1 ESRP1 KDELR2 IGSF3 HSPB8 PLXNB2 SACK1H ZNF185 TMEM214 FAM107B FRMD5 SERINC2 HOXD13 TLX3 DNAJC21 FGFR4 P2RY1 DBNDD2 ZFP3 NDFIP2 TMEM63B HES2
